Organism: Homo sapiens
Source: Enrichr library LINCS L1000 Chem Pert
Set type: genes differentially expressed after treatment with a drug or compound
Resource: https://clue.io/

Up-regulated or higher (67):
- ELAVL4 (ELAV like RNA binding protein 4)
- DAAM2 (dishevelled associated activator of morphogenesis 2)
- CIB2 (calcium and integrin binding family member 2)
- AFF1 (ALF transcription elongation factor 1)
- BCKDHB (branched chain keto acid dehydrogenase E1 subunit beta)
- NKAPD1 (NKAP domain containing 1)
- RPAP1 (RNA polymerase II associated protein 1)
- ASAP2 (ArfGAP with SH3 domain, ankyrin repeat and PH domain 2)
- AMZ2 (archaelysin family metallopeptidase 2)
- XIST (X inactive specific transcript)
- CADM4 (cell adhesion molecule 4)
- CRNN (cornulin)
- NPAS1 (neuronal PAS domain protein 1)
- ADCY9 (adenylate cyclase 9)
- KDSR (3-ketodihydrosphingosine reductase)
- FERMT2 (FERM domain containing kindlin 2)
- POLD4 (DNA polymerase delta 4, accessory subunit)
- AP2B1 (adaptor related protein complex 2 subunit beta 1)
- IQCC (IQ motif containing C)
- GORASP2 (golgi reassembly stacking protein 2)
- IGSF3 (immunoglobulin superfamily member 3)
- DKK3 (dickkopf Wnt signaling pathway inhibitor 3)
- RIPOR1 (RHO family interacting cell polarization regulator 1)
- ABCC3 (ATP binding cassette subfamily C member 3)
- IGF2R (insulin like growth factor 2 receptor)
- EPS8L2 (EPS8 signaling adaptor L2)
- CCL18 (C-C motif chemokine ligand 18)
- C14orf93 (chromosome 14 open reading frame 93)
- COPS8 (COP9 signalosome subunit 8)
- PTPN22 (protein tyrosine phosphatase non-receptor type 22)
- ADAM17 (ADAM metallopeptidase domain 17)
- ASS1 (argininosuccinate synthase 1)
- CBLL1 (Cbl proto-oncogene like 1)
- DENR (density regulated re-initiation and release factor)
- HBS1L (HBS1 like translational GTPase)
- NOC2L (NOC2 like nucleolar associated transcriptional repressor)
- AGBL2 (AGBL carboxypeptidase 2)
- RRN3 (RNA polymerase I transcription factor RRN3)
- NR2F6 (nuclear receptor subfamily 2 group F member 6)
- AREG (amphiregulin)
- DHX32 (DEAH-box helicase 32 (putative))
- DNASE2 (deoxyribonuclease 2, lysosomal)
- KAZN (kazrin, periplakin interacting protein)
- DOCK2 (dedicator of cytokinesis 2)
- CCDC7 (coiled-coil domain containing 7)
- CDH4 (cadherin 4)
- RETSAT (retinol saturase)
- FBXO2 (F-box protein 2)
- LINC00574 (long independently transcribed non-coding RNA 574)
- AMT (aminomethyltransferase)
- CPNE6 (copine 6)
- CTNNA1 (catenin alpha 1)
- CCDC92 (coiled-coil domain containing 92)
- ATP8B2 (ATPase phospholipid transporting 8B2)
- AGRN (agrin)
- ANXA2P2 (annexin A2 pseudogene 2)
- ATP7A (ATPase copper transporting alpha)
- OLFML2B (olfactomedin like 2B)
- ILK (integrin linked kinase)
- RNH1 (ribonuclease/angiogenin inhibitor 1)
- ATXN2L (ataxin 2 like)
- CYP1A2 (cytochrome P450 family 1 subfamily A member 2)
- ANXA2P1 (annexin A2 pseudogene 1)
- CSF2RA (colony stimulating factor 2 receptor subunit alpha)
- CALHM2 (calcium homeostasis modulator family member 2)
- ESRRB (estrogen related receptor beta)
- DNAH3 (dynein axonemal heavy chain 3)

Down-regulated or lower (169):
AASS ABCA5 ABCA6 ABCC3 ABCD2 ABCF1 ACAA1 ADAM23 ADH5 AHNAK AHR AICDA AIDA AK2 AKAP13 ALX3 AMACR AMDHD2 ANGPTL2 ANKRD10 ANXA5 APOM AQP1 AQP4 ARHGAP25
ARID5B ARL1 ARL4D ARL6IP1 ARPC2 ARSL ASPN ATP2B3 AUP1 AURKA BHLHE40 BIN3-IT1 BNIP3L BRF2 BSPRY CA4 CALU CAMK2B CAPRIN1 CARMIL1 CASP10 CASP3 CASP6 CCDC30 CCHCR1
CCN2 CCR2 CCR9 CD63 CENPC CEP131 CEP68 CLU CNIH1 CNOT4 CPD CRIM1 CSF3 CTF1 CTRL CYBB CYLD CYP27B1 CYP2A7 CYP3A43 DAP DBI DCAF8 DCLK2 DDX3X
DDX4 DEPDC1 DEPDC5 DERA DICER1 DIP2C DMAC2L DNAI2 DNAJA3 DNAL4 DOC2B DOK5 EDDM3A EDNRB EED EGFR EIF2B1 ELAC1 ELN EML3 ENSA FAM149B1 FKBP4 FKSG49 FLAD1
FOXC2 FTCD FUBP3 GALNS GATA1 GINS4 GJB1 GNAL GNAZ GOLGA2 GPHN GRIK1 GUCA1A HAS1 HDAC6 HDC HFE HINT1 HLA-C HROB HSP90B1 HSPH1 ICAM1 IGF2R IGHM
INPP1 ITFG2 ITGB3BP JADE2 JMJD6 JPT2 KAT6A KCNK5 KHDC4 KIF14 KLF9 KLHL21 LRRC15 MAPKAPK2 MELK NHLRC2 NNT NOSIP NR3C1 NUS1P3 OXA1L PHGDH PNMA2 PPAT PPP1R17
PSPH PTPN21 RAB11FIP2 RAD9A RECK RGS10 RHOV SESN1 SFN SH3BP5 STAT3 TMCO1 TMEM97 TNPO2 TP53BP1 USP6NL XPNPEP2 ZNF586 ZSCAN12

Set: CPC011 A375 6H-triptolide-10.0
